LJP005 SKBR3 3H-BYL719-0.37
Homo sapiens, Enrichr library LINCS L1000 Chem Pert

Set type: genes differentially expressed after treatment with a drug or compound
Resource: https://clue.io/

Up-regulated or higher (26):
ABCC5, ALDH5A1, AUTS2, C5AR1, CD36, CLDN3, CRABP2, CSRP2, EMP2, FABP4, FZD7, GPRC5A, LPL, MAP2K5, NEDD9, NOTCH1, NR4A1, NR4A2, NR4A3, PCCA, RGS1, SELENBP1, SERPINF1, TIMP3, TREM1,
TSPAN6

Down-regulated or lower (47):
- AFP (alpha fetoprotein)
- ALDH1A1 (aldehyde dehydrogenase 1 family member A1)
- ANPEP (alanyl aminopeptidase, membrane)
- APOB (apolipoprotein B)
- ASPH (aspartate beta-hydroxylase)
- C3 (complement C3)
- C7 (complement C7)
- CD24 (CD24 molecule)
- CDC42EP3 (CDC42 effector protein 3)
- CHGB (chromogranin B)
- CP (ceruloplasmin)
- EPB41L3 (erythrocyte membrane protein band 4.1 like 3)
- FST (follistatin)
- GPX1 (glutathione peroxidase 1)
- GSDME (gasdermin E)
- IGF2BP3 (insulin like growth factor 2 mRNA binding protein 3)
- KCNJ16 (potassium inwardly rectifying channel subfamily J member 16)
- LTF (lactotransferrin)
- LY6E (lymphocyte antigen 6 family member E)
- LYN (LYN proto-oncogene, Src family tyrosine kinase)
- MUC5B (mucin 5B, oligomeric mucus/gel-forming)
- NFASC (neurofascin)
- NFIB (nuclear factor I B)
- NOP56 (NOP56 ribonucleoprotein)
- NQO1 (NAD(P)H quinone dehydrogenase 1)
- PCDH9 (protocadherin 9)
- PEG10 (paternally expressed 10)
- PEG3 (paternally expressed 3)
- PNMA2 (PNMA family member 2)
- PODXL (podocalyxin like)
- POU2AF1 (POU class 2 homeobox associating factor 1)
- S100A6 (S100 calcium binding protein A6)
- SCAND1 (SCAN domain containing 1)
- SCG5 (secretogranin V)
- SCGB1D2 (secretoglobin family 1D member 2)
- SCGB2A1 (secretoglobin family 2A member 1)
- SERPINA1 (serpin family A member 1)
- SERPINB2 (serpin family B member 2)
- SERPINB5 (serpin family B member 5)
- SERPINE2 (serpin family E member 2)
- SNAP25 (synaptosome associated protein 25)
- SPEN (spen family transcriptional repressor)
- SPINK1 (serine peptidase inhibitor Kazal type 1)
- TFF1 (trefoil factor 1)
- TIMM9 (translocase of inner mitochondrial membrane 9)
- TSPAN8 (tetraspanin 8)
- TUBA4A (tubulin alpha 4a)
